# CPC005 A375 6H-fluocinonide-10.0

Organism: Homo sapiens
Source: Enrichr library LINCS L1000 Chem Pert
Set type: genes differentially expressed after treatment with a drug or compound
Resource: https://clue.io/

Up-regulated or higher (42):
ABCC3 ACKR4 ADA ADH5 AIRIM ANKRA2 AP3S2 APOC4 ARHGAP15 ASGR2 ASH1L ATRAID BIRC5 BRCA2 C19orf53 CAND1 CAND2 CES2 CHD3 CMA1 COCH CREB1 CSPG4 CTDSP1 DFFB
FN1 FRZB GATM GTF2E2 HTR3A NOL7 PCM1 PLP2 RAD54L2 SFN TRIM13 ZNF783 ZNF79 ZNHIT2 ZNHIT3 ZNHIT6 ZSCAN12

Down-regulated or lower (47):
NR4A2 NPEPL1 TSKU OGFRL1 BCAR3 HAVCR1 DBP TAF4 MAP2K2 FSD1 BRD3OS ARHGAP12 TAFAZZIN KCNQ2 MPP3 H2BC8 OR7A5 IL16 PCLAF ANXA7 ADAM17 IER3IP1 KLHL9 YME1L1 KIF5C
CDC27 ABR JPT2 DTNA REEP4 ITGB1BP1 SIGLEC8 ASAP2 PTMA KCND3 CEP104 GMFB ITPR1 ABCB6 ZNF33B SPICE1 CCND2 NPAS2 DDR1 PGGT1B IGHM NR4A3
